Set: 4EGI-1_hTERT-HPNE
Species: Homo sapiens
Database: Harmonizome dataset Tahoe Therapeutics Tahoe 100M Perturbation Atlas
Description: 4EGI-1 perturbation in hTERT-HPNE cell line (Tahoe Therapeutics)
Set type: drug perturbation
Association: gene-drug perturbation associations by differential expression of gene following drug perturbation
Measurement: gene expression by RNA-seq

Increased expression (100):
FN1, HMGA2, NALF1, INHBA, MMP1, CD44, CXCL8, HIVEP2, ASPH, PRKG1, STC1, JARID2, MYO10, PALM2AKAP2, FMNL2, SOD2, GLIS3, SGIP1, LIMS1, GAPDH, ABI3BP, FNDC3A, FNDC3B, IMMP2L, ADAMTS12,
MAGI2, AKAP12, ZSWIM6, CEMIP, PDE3A, ITGB1, MAP4K4, DCBLD2, EXT1, B2M, ELL2, VCL, EGFR, PAPPA, NAMPT, EEF2, ERO1A, ITGA2, RASA2, TRIO, LTBP1, SLC2A3, KIAA1549L, MT2A, SPAG9,
RFX8, ATP2B1, PITPNC1, MMAB, NFKB1, TOP1, NOTCH2, MYH9, NAV1, LAMC1, HIPK2, MAML2, PTK2, PABPC1, SNX9, ACTG1, RAB7A, AGAP1, FTH1, INTS6, SIPA1L1, CAMK2D, ARHGAP22, ANXA5, RPS12,
LPP, IGF2BP2, HSP90AA1, CLIP2, PPFIBP1, COL6A2, JAK1, EFCAB13, ENO1, HSP90AB1, TPT1, ITPR1, FRMD4A, NAV2, APP, NEDD4L, RNF145, NFKBIA, GPHN, POTEF, HYCC1, NT5E, EGR1, SQSTM1, RAD51B

Decreased expression (100):
- HSPA5 (heat shock protein family A (Hsp70) member 5)
- VIM (vimentin)
- COL1A1 (collagen type I alpha 1 chain)
- UACA (uveal autoantigen with coiled-coil domains and ankyrin repeats)
- ADAMTS6 (ADAM metallopeptidase with thrombospondin type 1 motif 6)
- COL1A2 (collagen type I alpha 2 chain)
- SPARC (secreted protein acidic and cysteine rich)
- GBE1 (1,4-alpha-glucan branching enzyme 1)
- PDE4D (phosphodiesterase 4D)
- HERC4 (HECT and RLD domain containing E3 ubiquitin protein ligase 4)
- FBN1 (fibrillin 1)
- TMSB10 (thymosin beta 10)
- REV3L (REV3 like, DNA directed polymerase zeta catalytic subunit)
- TMEM165 (transmembrane protein 165)
- ARHGAP21 (Rho GTPase activating protein 21)
- P4HB (prolyl 4-hydroxylase subunit beta)
- ASAP1 (ArfGAP with SH3 domain, ankyrin repeat and PH domain 1)
- SIPA1L3 (signal induced proliferation associated 1 like 3)
- APOLD1 (apolipoprotein L domain containing 1)
- ASCC3 (activating signal cointegrator 1 complex subunit 3)
- MON2 (MON2 regulator of endosome-to-Golgi trafficking)
- AFF3 (ALF transcription elongation factor 3)
- ERRFI1 (ERBB receptor feedback inhibitor 1)
- P4HA1 (prolyl 4-hydroxylase subunit alpha 1)
- S100A6 (S100 calcium binding protein A6)
- LMAN1 (lectin, mannose binding 1)
- NBEAL1 (neurobeachin like 1)
- CALR (calreticulin)
- NDRG1 (N-myc downstream regulated 1)
- NGLY1 (N-glycanase 1)
- PRSS23 (serine protease 23)
- GOLGA4 (golgin A4)
- RRBP1 (ribosome binding protein 1)
- TTC3 (tetratricopeptide repeat domain 3)
- SLC8A1 (solute carrier family 8 member A1)
- LOX (lysyl oxidase)
- BIRC6 (baculoviral IAP repeat containing 6)
- SEC24D (SEC24 homolog D, COPII component)
- AP3B1 (adaptor related protein complex 3 subunit beta 1)
- DST (dystonin)
- CALU (calumenin)
- PIBF1 (progesterone immunomodulatory binding factor 1)
- ARHGAP35 (Rho GTPase activating protein 35)
- PAG1 (phosphoprotein membrane anchor with glycosphingolipid microdomains 1)
- IGFBP4 (insulin like growth factor binding protein 4)
- LIMCH1 (LIM and calponin homology domains 1)
- SRP54 (signal recognition particle 54)
- VEPH1 (ventricular zone expressed PH domain containing 1)
- P4HA2 (prolyl 4-hydroxylase subunit alpha 2)
- FRMPD4 (FERM and PDZ domain containing 4)
- ADGRB3 (adhesion G protein-coupled receptor B3)
- ZCCHC7 (zinc finger CCHC-type containing 7)
- CENPE (centromere protein E)
- ANKIB1 (ankyrin repeat and IBR domain containing 1)
- PLEKHA5 (pleckstrin homology domain containing A5)
- MBD5 (methyl-CpG binding domain protein 5)
- PDIA3 (protein disulfide isomerase family A member 3)
- CEP95 (centrosomal protein 95)
- TENT5A (terminal nucleotidyltransferase 5A)
- COG6 (component of oligomeric golgi complex 6)
- HSP90B1 (heat shock protein 90 beta family member 1)
- ANKRD28 (ankyrin repeat domain 28)
- MARCKS (myristoylated alanine rich protein kinase C substrate)
- PIK3C2A (phosphatidylinositol-4-phosphate 3-kinase catalytic subunit type 2 alpha)
- SCFD1 (sec1 family domain containing 1)
- ARF4 (ARF GTPase 4)
- CHD9 (chromodomain helicase DNA binding protein 9)
- ADAMTS16 (ADAM metallopeptidase with thrombospondin type 1 motif 16)
- NLRP1 (NLR family pyrin domain containing 1)
- DDB2 (damage specific DNA binding protein 2)
- ZFHX3 (zinc finger homeobox 3)
- TBC1D23 (TBC1 domain family member 23)
- SEC61A1 (SEC61 translocon subunit alpha 1)
- TMF1 (TATA element modulatory factor 1)
- CALM1 (calmodulin 1)
- NKTR (natural killer cell triggering receptor)
- HERPUD1 (homocysteine inducible ER protein with ubiquitin like domain 1)
- RARS1 (arginyl-tRNA synthetase 1)
- RAI1 (retinoic acid induced 1)
- SEC23A (SEC23 homolog A, COPII component)
- AKAP9 (A-kinase anchoring protein 9)
- GCC2 (GRIP and coiled-coil domain containing 2)
- UBA6 (ubiquitin like modifier activating enzyme 6)
- DIAPH3 (diaphanous related formin 3)
- RAPGEF2 (Rap guanine nucleotide exchange factor 2)
- SLC6A6 (solute carrier family 6 member 6)
- TRPC4 (transient receptor potential cation channel subfamily C member 4)
- ARL6IP1 (ARL6 interacting reticulophagy regulator 1)
- TOP2A (DNA topoisomerase II alpha)
- TMEM263 (transmembrane protein 263)
- GOLT1B (golgi transport 1B)
- HAS2 (hyaluronan synthase 2)
- SGO2 (shugoshin 2)
- APAF1 (apoptotic peptidase activating factor 1)
- NF1 (neurofibromin 1)
- GOLGA2 (golgin A2)
- SMC4 (structural maintenance of chromosomes 4)
- SEL1L (SEL1L adaptor subunit of SYVN1 ubiquitin ligase)
- RNF150 (ring finger protein 150)
- MAP1B (microtubule associated protein 1B)
